H1N1 influenza virus (pandemic strain)_human_peripheral blood cells_GDS4240_microbe:174
Homo sapiens, Enrichr library Microbe Perturbations from GEO

Study: GDS4240
Set type: genes differentially expressed after infection
Resource: http://www.ncbi.nlm.nih.gov/geo/

Up-regulated or higher (447):
F13A1, CD59, IGHV3-23, RIDA, TACSTD2, FBXO5, DHCR24, BST1, IGLL5, PCOLCE2, CARD6, PTGS1, CEP55, HBD, CENPF, GRB10, FAM20A, CDCA7L, LRRN1, QSOX1, ITM2C, IFITM3, RNASE2CP, H3C10, CKS2,
FANCI, MYL6, NLRC4, H2BC4, LAMTOR1, HPSE, CIP2A, GPI, CLEC5A, LGALSL, ANLN, TSPAN2, PRKAR2B, SUCNR1, ARG1, SLC27A2, ANXA3, GUCY1B1, MCM10, ABLIM3, GNG11, KIF23, PLK1, MCM2, BMX,
MYBL2, GMNN, LHFPL2, AZU1, ABCC3, CLTCL1, CHIT1, FCER1G, BEX1, HELLS, IFIT1B, ERLIN1, CRISP3, TUBB1, CTSL, CEACAM6, PCLAF, H4C15, H3C12, SAMSN1, FAM151B, H2AC21, CDC23, CDK1, CLEC1B,
TICRR, CYSTM1, ITGA2B, OLR1, PROS1, SCFV, KIF11, PBK, DACH1, LGALS1, EGF, APOBEC3B, TPX2, CD9, S100A12, NSUN7, CTSG, HP, SLC1A4, SH3BGRL2, SMC2, GBA1, PTTG1, DYNLT5, CHEK1,
BUB1B, IGKC, JCHAIN, MTARC1, BAMBI, TMEM40, H2AC14, RAB13, SERPINB1, STOM, CLEC4D, GPRC5D, RNU5E-1, FCGR1CP, CEACAM8, OLAH, NOP10, MTHFD2, MMP8, PCMT1, H3C11, TSPO, KCNE1, H1-4, UBE2T,
ITGB3, ARHGAP18, TMCC2, SIGLEC14, IGHD, H1-5, PFKFB2, UPP1, PF4, PRC1, PECR, ESCO2, DDIAS, MMRN1, ARG2, S100A8, IGHV3-48, MKI67, SPAG5, ADAM9, SHCBP1, LDHA, H2BC14, MPO, H4C8,
SLC26A8, CLU, IRAK3, RAD51AP1, LMNB1, FADS2, ATAD2, RUMY1, H2BC5, ORM1, H2BC9, OR6N2, SPARC, COXFA4, ABCA13, ATP8B4, HLA-DRB4, LIPH, TMEM106C, CCNA2, H2BC7, H4C2, RRM2, POLQ, ARHGAP11A,
CDC6, EXO1, KIF14, MAOA, SELP, H2BC8, H2AC4, PDGFC, H4C14, SLC40A1, CPNE2, IGHG4, ASPM, RHOBTB1, PDLIM1, OLFM4, RNASE3, CEBPE, LILRA5, MELK, IGHM, CLC, MS4A4A, BRIP1, SLC26A6,
H2AC18, PHGDH, CYYR1, CDC45, KPNA2, ERG, SLC7A5, CTNNAL1, PTX3, TPST1, RETN, PADI4, MMP9, S100A9, LILRA3, H2BC6, H4C4, B4GALT5, H2AC7, CCNB1, THBS1, PNP, AQP10, DHFR, HSP90AA2P,
JAM3, H3C2, RHAG, ATP9A, TP53I3, PSAT1, NUSAP1, MPIG6B, CDC25A, TTC7B, CMTM5, CD177, TLR5, PGD, SMPDL3A, NCAPH, PGRMC1, PGLYRP1, IFI27, ALAS2, CLIC2, CAMP, MCEMP1, CSGALNACT1, CAV2,
UQCRHL, TCN1, EIF1AY, CRISP2, EMB, CCNB2, DHRS9, OR6N1, PDE5A, LTBP1, KIFC1, ACER3, TK1, DEFA3, CST7, CD38, PLBD1, AURKA, FBN1, HSP90B1, GP9, H2AC8, NUF2, CLIC4, MYB,
CD151, UBE2J1, CD63, H2AC17, TDRD9, LAPTM4B, BCL2L15, IL1R2, DEPDC1B, CLEC4E, CTDSPL, GPR84, HK3, MCM4, SLC44A1, H3C1, H2AC16, CDK2AP1, H2AC12, PCNA, CDCA2, IL1R1, H2AC11, RRAGD, TMTC1,
ATP2C2, CPNE3, ICA1, MERTK, NEK2, H2BC21, KIF15, PLD1, CCNE2, NQO2, H2AC15, IGK, GPR141, WIPI1, MED12L, IGKV3-20, GPR160, TTK, PSTPIP2, NEDD4, H4C3, IGLV6-57, H3C7, RNASE2, RAD51,
FCAR, NCAPG, H2BC12L, KIF4A, SPC25, CEACAM1, HGF, SLC7A11, PF4V1, H3C8, CLSPN, CSTA, H2AC13, LCN2, NDC80, ELOVL7, ITGA9, CENPI, SERPINB10, BUB1, SEC11C, UGCG, PLOD2, IGHG1, H2BC17,
GP1BA, MYL9, LOC1720, ELANE, CD24, ENTPD7, DEFA4, ANKRD34B, ANKRD22, GYG1, PPBP, ENDOD1, MAOB, PIWIL4, MACIR, RUMY4, VNN1, CTTN, H3C13, VEPH1, CYP1B1, OR2B6, LTF, IGHA1, IL18R1,
CKAP4, DNAJB11, SERPINE2, AHSP, CENPU, MZB1, SLPI, RAP1GAP, FOXM1, H4C13, VSTM1, RHCE, CAVIN2, PLSCR1, SLC2A5, E2F8, FAR2, TXN, WDHD1, SLC2A1, BPI, CDCA5, H2BC11, ELL2, MSRB3,
C3AR1, TOP2A, TBCA, ATP5F1EP2, DLGAP5, TFDP1, NUDT4B, MCM6, ALOX12, MRPL51, ORC1, SLC28A3, GADD45A, NRGN, KIF2C, HPR, S100P, MGLL, H2BC12, ANXA1, TREML1, ESAM, H1-2, H4C6, CA1,
TIMP1, FLT3, HMGB2, MS4A3, NCAPG2, KNL1, RAB32, H4C12, SMOX, HJURP, CA2, IGLJ3, GINS2, PLK4, CIT, YWHAH, DEFT1P2, DRAM1, ANO10, GALNT14, DTL, GGH

Down-regulated or lower (153):
GATA3, SULF2, KLF12, FCER1A, PTGDR, TRAJ17, EPHA4, CYSLTR2, TC2N, DOCK9, NELL2, PYHIN1, GBP4, KLRC3, TMEM164, NFATC2, GZMK, PATJ, PLA2G7, IL7R, KLRC4, MPZL2, PRKCQ, LEF1, PRF1,
TAS2R41, LOC283588, CLEC2D, HBG2, NMT2, SAMD3, HDC, GOLGA8A, RASGRP1, SCML4, EPB41, TBC1D19, GCNT4, NIBAN3, PDZK1IP1, KLRF1, KLRG1, ETS1, JAKMIP2, KLRK1, SKAP1, C1orf21, GNLY, FLJ44896, GVINP1,
SNORD45B, CCR6, SPOCK2, STAT4, KLRB1, FYN, ADGRE3, SNORD64, CD5, ZNF831, ELAPOR2, CXCR5, CD244, IKZF3, GPR15, CD3E, CD4, SH2D1B, HLA-DPA1, FCRL6, ARF2P, ABCD2, PLEKHA1, ZAP70, BAG1,
LY9, KLRC4-KLRK1, FAM169A, IKZF2, DENND11, GCSAM, USP28, ABCB1, MYBL1, MGC40069, RPS6KA5, ADHFE1, CCR3, ALDH1A1, CD160, TMCC1, GPR174, CX3CR1, TESPA1, TRAF5, CD247, FCMR, ADAM28, DTHD1, TRANK1,
PRKCH, KLHL3, PRR5L, THEMIS, KLRD1, P2RY10, PVRIG, FCRL3, ZNF737, CASS4, HLA-DPB1, CD2, TRGV5, SH2D1A, RASGRF2, ITK, KIR2DL2, RCAN3, CD96, CCR4, SLFN12L, PARP15, IL2RB, CD3G, TGFBI,
SIDT1, DPP4, EEIG1, TARP, BMPR1A, NCALD, GBP5, PTCH1, VSIG1, CSF1R, ADGRG1, HBZ, INPP4B, TGFBR3, KLRC1, CD40LG, TRGC2, NT5E, RASA4, TIGIT, IFFO2, CD8A, CD28, LRRN3, PDCD4,
NMUR1, RORA, SYNE2
